Silenced gene: PARPBP
Species: Homo sapiens
Database: CM4AI KOLF21J CRISPRi Gene Perturbation Atlas, Harmonizome

Up-regulated genes (305):
ENAM MYO1G ZMYND15 PCDHGA12 LONRF2 TRIM31 UBE3C INHBB ZNF593OS FBXO43 E2F7 HTRA4 GAL3ST2 GLT6D1 KCNS1 NXPE2 OR1R1 EGFLAM SLC16A6 SMYD1 THOC5 LRRFIP2 THAP8 FUT5 CLIP4
OR10A2 ETV3 MPL ART4 LVRN MAP3K7CL DNAI7 WFDC11 DCT GLT1D1 LYPD5 TAS2R31 CD160 CBY2 FNDC1 ISX PCBP3 ANXA8 SDS GPR26 TPPP3 CYP26B1 CD5 MPIG6B C2CD3
ABRA RERGL ZNF430 TBX1 NTN5 MTRFR TEX13D PLCH2 SLA ZPBP GBP4 TEX29 FUT6 CCER2 PCSK5 PVRIG SUMO3 DRP2 HTR3E PRDM11 CSNK2A3 ACTR3C BHLHE40 THBD OTOP2
ABCG5 GZMM PPP1R3E NPNT HNF4A CXCL16 MB H2BC1 STEAP1B ENTHD1 OXSR1 PADI1 LRRC32 SLC16A11 CENPF CAPN7 DAAM1 STRIP2 KLHL41 TDRD9 SRGN EZHIP C20orf144 TH SORD
CMTM5 CFHR3 LRRC66 ETNPPL AVPR1B SELPLG LANCL3 DDAH2 ABCB11 TFAP2A EFR3A OR6A2 SPACA5 ZNF436 NOTUM PRDM13 LGSN HEXIM1 POTEI GRB10 SOWAHB PSMA8 COXFA4L2 ST6GALNAC2 RSPO3
SHC4 FAM81B PDE1B FKBP7 PXDC1 NUDCD1 WFDC8 ARSJ MYMK UBXN10 MED26 NFIB RABL2A TMEM130 OR2J2 CCDC121 DLX5 VHL KIF4B PRH2 CHRFAM7A MOBP RASGRF1 FEN1 PEAK3
OR5K1 PTH1R GDPD4 OR51I2 SLC38A9 HSFX4 BHLHA9 GPBP1 POTEF CDSN IL31RA NGLY1 SPAG11B LINGO3 PGBDF DMBX1 LIFR MAEL GABRR1 CNDP1 PPEF2 CRTAM TMEFF1 CXCL2 SH3TC2
PAEP TTBK1 DAW1 TKTL1 CEPT1 FABP12 CDX2 REN PNLDC1 IRX4 WDR36 TPRX1 CASC3 SLC23A3 EMCN PPP2R2B IL3RA CYP3A43 ATP1A4 SIX2 EXT2 ATP6V0D2 MYOCOS PRRT3 LMOD2
OR2B6 IMPA1 CD27 ERVW-1 AGAP2 MKRN3 FHIP1A CPO PYGB CYP4A22 SYCP3 FAM167A TSLIG2 GJC2 GATA3 GASK1B SLC12A3 LAMB4 CTRB1 TEX101 LMO1 OR2J3 EPB41L1 LRRC74B ZNF530
FNBP4 EDA CYS1 C22orf31 TWIST1 SIX6 RHAG TBXA2R CYP4Z1 STOML3 DHH FAM177A1 ADGRF4 GPR83 SERPINB3 SLC9D1 F13B CFAP126 SLC75A1 TMPPE SNURF PAX5 SOSTDC1 DUOXA1 SYTL3
DNASE1L2 C1orf116 ANO3 MRLN KRT4 H3-7 CXCR2 MAGEB17 NT5C1B ITIH2 KCND2 RND3 TNFRSF4 NHLRC1 CD79A MALRD1 IRF8 GCGR CYP1A2 ERVV-2 ZNF518A TUBAL3 IRF5 UGT2B17 BBIP1
ABCA13 CTAG2 RRM2 FIG4 AGPAT4 STMND1 C10orf105 SMIM22 AGTR1 GATA6 ST6GALNAC1 MMP16 PCP4L1 FOXC2 PLGLB1 DLX3 CD34 HMX1 FRS3 ETFA POTEM CNNM2 TM6SF1 SERPINC1 TM4SF20
RUNX1T1 NACA2 OR52H1 BARX2 SLC22A8
